Organism: Homo sapiens
Source: CM4AI KOLF21J CRISPRi Gene Perturbation Atlas, Harmonizome

Up-regulated genes (225):
AANAT, ACR, ACSL5, AKNAD1, AKR7A3, ANKRD40, ANKRD53, ANKRD61, APOB, APOBEC3H, APOL4, AQP1, ARL6IP1, AWAT1, BAIAP3, BCL2L15, BDKRB1, BTK, C11orf87, C1orf202, C22orf31, C2orf66, C5AR2, C5orf58, CA5A,
CALHM1, CASP3, CATIP, CCDC166, CCDC38, CCNB3, CCR6, CD300A, CD48, CD8A, CDC7, CFAP97D2, CHST1, CHST6, CIMAP2, CIMIP2C, CLEC12A, COL23A1, COX7A1, CRHBP, CTRB1, CYP2C19, DAO, DAZAP2, DYNLRB2,
ECT2L, EIF4E3, EMCN, ENTHD1, EPX, ERP27, ETS2, F11, FAM177B, FAM90A1, FASTKD3, FBXL22, FITM1, FOXN4, FOXQ1, FUT3, FXYD1, GABBR1, GARIN1A, GARIN5B, GATA2, GBX1, GJA10, GNG3, GNGT2,
GNPNAT1, GOLGA6L7, GPBAR1, GPR151, GPR52, GPR82, GPRC6A, HAO2, HAS1, HCST, HELT, HLA-DQA1, IL17B, IL1R1, IL1R2, IL23R, IL5, IPO13, IRX4, ISLR2, ITSN2, JHY, KCNA1, KISS1, KRT17,
LEP, LETM2, LGALS4, LIX1, LMX1A, LMX1B, LOC124900192, LRRC25, LRRC38, LRRC56, LRRC63, LRRD1, LRRIQ4, LTO1, MBOAT4, MCUB, MEOX1, MKRN2, MMP3, MRC1, MS4A15, MUSTN1, MVB12A, NADK, NFE2,
NLRP3, NPIPA8, NPIPB2, NT5DC4, NUDT18, NUPR1, NWD1, NWD2, NXPH3, OASL, OC90, ODF1, OR11G2, OR2A1, OR56B2, OR5A1, PARP10, PCARE, PCDHB4, PCDHB6, PDCL2, PITX2, PLA2G2C, PLGLB1, PNLIPRP1,
POF1B, POTEE, POTEF, PROP1, PROX2, PRR15L, PSPC1, PTCHD3, RAB6A, RASL10B, RASSF6, REC114, REXO5, RGS11, RGS8, RNF17, RNF215, SCRT1, SERPINB8, SGCA, SHC4, SHISA7, SHOX2, SIGLECL1, SLC10A5,
SLC16A11, SLC22A14, SLC25A16, SLC26A9, SLC33A1, SLC36A2, SLC4A1, SLC6A4, SLC9A2, SLCO2B1, SPACA9, SPDYE6, SPMAP1, SPRED3, SPRN, SSTR1, ST6GALNAC1, STAB1, STKLD1, SULT1C4, TACSTD2, TAS2R19, TBX10, TEX29, TFEC,
THBD, THUMPD1, TIE1, TMBIM4, TMEM41B, TMEM88, TMPRSS4, TNIP3, TRIM31, TUBA3E, UCK1, UCP3, UGT1A10, UNC13C, USH1G, ZC3H11D, ZC3H12A, ZDHHC16, ZNF135, ZNF486, ZNF548, ZNF593OS, ZNF835, ZNF84, ZNF843

Silenced gene: KIF3A
